Organism: Homo sapiens
Source: Harmonizome dataset NIBR DRUG-seq U2OS MoA Box Gene Expression Profiles
Set type: drug perturbation
Association: gene-drug perturbation associations by differential expression of gene following drug perturbation
Measurement: gene expression by RNA-seq

Increased expression (58):
- RPS5 (ribosomal protein S5)
- RPL18A (ribosomal protein L18a)
- HDAC5 (histone deacetylase 5)
- ATP6V0B (ATPase H+ transporting V0 subunit b)
- NDUFS8 (NADH:ubiquinone oxidoreductase core subunit S8)
- RPL18 (ribosomal protein L18)
- RPL28 (ribosomal protein L28)
- TIMP1 (TIMP metallopeptidase inhibitor 1)
- MRPL13 (mitochondrial ribosomal protein L13)
- GUK1 (guanylate kinase 1)
- RPS18 (ribosomal protein S18)
- RPLP1 (ribosomal protein lateral stalk subunit P1)
- C19orf33 (chromosome 19 open reading frame 33)
- RPS15 (ribosomal protein S15)
- KISS1 (KiSS-1 metastasis suppressor)
- PHPT1 (phosphohistidine phosphatase 1)
- RRP9 (ribosomal RNA processing 9, U3 small nucleolar RNA binding protein)
- SERF2 (small EDRK-rich factor 2)
- FAU (FAU ubiquitin like and ribosomal protein S30 fusion)
- ITGB5 (integrin subunit beta 5)
- KRT18 (keratin 18)
- RPS19 (ribosomal protein S19)
- MZT2B (mitotic spindle organizing protein 2B)
- COX6B1 (cytochrome c oxidase subunit 6B1)
- RPLP2 (ribosomal protein lateral stalk subunit P2)
- SSR4 (signal sequence receptor subunit 4)
- RPS9 (ribosomal protein S9)
- RPL13A (ribosomal protein L13a)
- PTP4A3 (protein tyrosine phosphatase 4A3)
- CRYAB (crystallin alpha B)
- RPS13 (ribosomal protein S13)
- MYL2 (myosin light chain 2)
- RPS28 (ribosomal protein S28)
- GSTP1 (glutathione S-transferase pi 1)
- COX8A (cytochrome c oxidase subunit 8A)
- CIB1 (calcium and integrin binding 1)
- RPS16 (ribosomal protein S16)
- RPL38 (ribosomal protein L38)
- RHOC (ras homolog family member C)
- MVP (major vault protein)
- MZT2A (mitotic spindle organizing protein 2A)
- HMGA1 (high mobility group AT-hook 1)
- NDUFA3 (NADH:ubiquinone oxidoreductase subunit A3)
- IFITM3 (interferon induced transmembrane protein 3)
- RPS11 (ribosomal protein S11)
- LGALS1 (galectin 1)
- UBC (ubiquitin C)
- RPL15 (ribosomal protein L15)
- RPS17 (ribosomal protein S17)
- TGM2 (transglutaminase 2)
- C12orf57 (chromosome 12 open reading frame 57)
- UBA52 (ubiquitin A-52 residue ribosomal protein fusion product 1)
- PPP1R14B (protein phosphatase 1 regulatory inhibitor subunit 14B)
- PFDN5 (prefoldin subunit 5)
- FBL (fibrillarin rRNA 2'-O-methyltransferase)
- RPS21 (ribosomal protein S21)
- RPL27A (ribosomal protein L27a)
- TRIP6 (thyroid hormone receptor interactor 6)

Decreased expression (18):
HNRNPA2B1, YBX1, NFKBIA, TPM1, OSBPL8, PGK1, ZNF526, MAGEA1, FDXACB1, CRLS1, ZBED4, PHLDA1, KRT75, OSGIN2, RAC2, GLYAT, HNRNPD, DNAJC5

Gene set: CC-15-TX17_10uM
Dose=10uM, Mecamylamine, Nicotinic Receptor Antagonists targeting CHRNA2, CHRNA3, CHRNA5, CHRNB4, CHRNB3, CHRNA6, CHRNA1, CHRNB1, CHRND, CHRNE, CHRNG, CHRNA9, CHRNA10 (Novartis, 4032)
Link: https://pubchem.ncbi.nlm.nih.gov/compound/4032
